# Meloxicam_SNU-1

Organism: Homo sapiens
Source: Harmonizome dataset Tahoe Therapeutics Tahoe 100M Perturbation Atlas
Set type: drug perturbation
Association: gene-drug perturbation associations by differential expression of gene following drug perturbation
Measurement: gene expression by RNA-seq

Meloxicam perturbation in SNU-1 cell line (Tahoe Therapeutics)

Increased expression (100):
- RPL3 (ribosomal protein L3)
- ANK2 (ankyrin 2)
- DSCAM (DS cell adhesion molecule)
- ZBTB20 (zinc finger and BTB domain containing 20)
- HIVEP2 (HIVEP zinc finger 2)
- EEF2 (eukaryotic translation elongation factor 2)
- EXT1 (exostosin glycosyltransferase 1)
- PTEN (phosphatase and tensin homolog)
- CCNL1 (cyclin L1)
- VMP1 (vacuole membrane protein 1)
- EGFR (epidermal growth factor receptor)
- ADAM10 (ADAM metallopeptidase domain 10)
- RTN4 (reticulon 4)
- MGAT5 (alpha-1,6-mannosylglycoprotein 6-beta-N-acetylglucosaminyltransferase)
- VPS13B (vacuolar protein sorting 13 homolog B)
- PIWIL1 (piwi like RNA-mediated gene silencing 1)
- KDM4C (lysine demethylase 4C)
- TBC1D5 (TBC1 domain family member 5)
- RUNX1 (RUNX family transcription factor 1)
- TXNRD1 (thioredoxin reductase 1)
- BCAS3 (BCAS3 microtubule associated cell migration factor)
- METTL15 (methyltransferase 15, mitochondrial 12S rRNA N4-cytidine)
- PDCD4 (programmed cell death 4)
- PSAT1 (phosphoserine aminotransferase 1)
- HSP90AB1 (heat shock protein 90 alpha family class B member 1)
- SLC7A11 (solute carrier family 7 member 11)
- PLXNA1 (plexin A1)
- N4BP2L2 (NEDD4 binding protein 2 like 2)
- BBS9 (Bardet-Biedl syndrome 9)
- PICALM (phosphatidylinositol binding clathrin assembly protein)
- RBFOX1 (RNA binding fox-1 homolog 1)
- DENND4A (DENN domain containing 4A)
- FHAD1 (forkhead associated phosphopeptide binding domain 1)
- PCBP2 (poly(rC) binding protein 2)
- HUWE1 (HECT, UBA and WWE domain containing E3 ubiquitin protein ligase 1)
- FBXL17 (F-box and leucine rich repeat protein 17)
- PRKN (parkin RBR E3 ubiquitin protein ligase)
- ADAM9 (ADAM metallopeptidase domain 9)
- NUP58 (nucleoporin 58)
- PPP1R9A (protein phosphatase 1 regulatory subunit 9A)
- HNRNPH3 (heterogeneous nuclear ribonucleoprotein H3)
- PPP2R2A (protein phosphatase 2 regulatory subunit Balpha)
- LRBA (LPS responsive beige-like anchor protein)
- SESN2 (sestrin 2)
- SMYD3 (SET and MYND domain containing 3)
- CDK13 (cyclin dependent kinase 13)
- NCKAP1 (NCK associated protein 1)
- PLEKHA4 (pleckstrin homology domain containing A4)
- BTBD9 (BTB domain containing 9)
- ASNS (asparagine synthetase (glutamine-hydrolyzing))
- NFE2L1 (NFE2 like bZIP transcription factor 1)
- PLK2 (polo like kinase 2)
- PANK3 (pantothenate kinase 3)
- UBE3A (ubiquitin protein ligase E3A)
- MCL1 (MCL1 apoptosis regulator, BCL2 family member)
- ANKRD36 (ankyrin repeat domain 36)
- PHC3 (polyhomeotic homolog 3)
- MBD5 (methyl-CpG binding domain protein 5)
- DNAJB14 (DnaJ heat shock protein family (Hsp40) member B14)
- AMOTL2 (angiomotin like 2)
- ITGB1 (integrin subunit beta 1)
- KDM6A (lysine demethylase 6A)
- KLHDC4 (kelch domain containing 4)
- LOC112694756 (uncharaterized LOC112694756)
- LRRC7 (leucine rich repeat containing 7)
- ARL15 (ARF like GTPase 15)
- BRD2 (bromodomain containing 2)
- COG5 (component of oligomeric golgi complex 5)
- PPP1R12B (protein phosphatase 1 regulatory subunit 12B)
- ACACA (acetyl-CoA carboxylase alpha)
- RALGAPA2 (Ral GTPase activating protein catalytic subunit alpha 2)
- PPP1R15A (protein phosphatase 1 regulatory subunit 15A)
- JAK1 (Janus kinase 1)
- HDAC4 (histone deacetylase 4)
- ETNK1 (ethanolamine kinase 1)
- WDR26 (WD repeat domain 26)
- EXOC6B (exocyst complex component 6B)
- ERI3 (ERI1 exoribonuclease family member 3)
- HSPA9 (heat shock protein family A (Hsp70) member 9)
- MAP3K14 (mitogen-activated protein kinase kinase kinase 14)
- GOLT1A (golgi transport 1A)
- ZC3H7B (zinc finger CCCH-type containing 7B)
- DDX10 (DEAD-box helicase 10)
- VWA8 (von Willebrand factor A domain containing 8)
- TRAPPC9 (trafficking protein particle complex subunit 9)
- SOS2 (SOS Ras/Rho guanine nucleotide exchange factor 2)
- SLC6A4 (solute carrier family 6 member 4)
- ZNF644 (zinc finger protein 644)
- CD46 (CD46 molecule)
- RHBDD1 (rhomboid domain containing 1)
- GLS2 (glutaminase 2)
- MLEC (malectin)
- CCDC200 (coiled-coil domain containing 200)
- CDK19 (cyclin dependent kinase 19)
- ARB2A (ARB2 cotranscriptional regulator A)
- ZFAND3 (zinc finger AN1-type containing 3)
- DCAF8 (DDB1 and CUL4 associated factor 8)
- KLC1 (kinesin light chain 1)
- NUBPL (NUBP iron-sulfur cluster assembly factor, mitochondrial)
- DNAAF3 (dynein axonemal assembly factor 3)

Decreased expression (100):
- PTMA (prothymosin alpha)
- GAPDH (glyceraldehyde-3-phosphate dehydrogenase)
- PDE4B (phosphodiesterase 4B)
- RBMS3 (RNA binding motif single stranded interacting protein 3)
- TPT1 (tumor protein, translationally-controlled 1)
- DLG1 (discs large MAGUK scaffold protein 1)
- RPS6 (ribosomal protein S6)
- RPS8 (ribosomal protein S8)
- RPL35A (ribosomal protein L35a)
- AHNAK (AHNAK nucleoprotein)
- MKI67 (marker of proliferation Ki-67)
- HSP90B1 (heat shock protein 90 beta family member 1)
- CPED1 (cadherin like and PC-esterase domain containing 1)
- BMP10 (bone morphogenetic protein 10)
- B3GALT1 (beta-1,3-galactosyltransferase 1)
- ACTG1 (actin gamma 1)
- SOX6 (SRY-box transcription factor 6)
- RPLP1 (ribosomal protein lateral stalk subunit P1)
- TOP2A (DNA topoisomerase II alpha)
- RPL34 (ribosomal protein L34)
- RPL31 (ribosomal protein L31)
- S100A6 (S100 calcium binding protein A6)
- CALM2 (calmodulin 2)
- NAP1L1 (nucleosome assembly protein 1 like 1)
- RPLP2 (ribosomal protein lateral stalk subunit P2)
- RPL19 (ribosomal protein L19)
- ZEB1 (zinc finger E-box binding homeobox 1)
- SSBP2 (single stranded DNA binding protein 2)
- HSPA5 (heat shock protein family A (Hsp70) member 5)
- RPL26 (ribosomal protein L26)
- SCD (stearoyl-CoA desaturase)
- WSB1 (WD repeat and SOCS box containing 1)
- NFIA (nuclear factor I A)
- LPP (LIM domain containing preferred translocation partner in lipoma)
- NFAT5 (nuclear factor of activated T cells 5)
- DIAPH3 (diaphanous related formin 3)
- RPS19 (ribosomal protein S19)
- RPL37A (ribosomal protein L37a)
- RPL12 (ribosomal protein L12)
- CENPF (centromere protein F)
- RPL36 (ribosomal protein L36)
- HSPB1 (heat shock protein family B (small) member 1)
- TMSB4X (thymosin beta 4 X-linked)
- NAV2 (neuron navigator 2)
- CCND1 (cyclin D1)
- PGK1 (phosphoglycerate kinase 1)
- MT2A (metallothionein 2A)
- RPL7A (ribosomal protein L7a)
- FLNB (filamin B)
- RPS13 (ribosomal protein S13)
- SMC4 (structural maintenance of chromosomes 4)
- RPL11 (ribosomal protein L11)
- S100A10 (S100 calcium binding protein A10)
- GLI3 (GLI family zinc finger 3)
- RPS25 (ribosomal protein S25)
- RPS24 (ribosomal protein S24)
- TM4SF1 (transmembrane 4 L six family member 1)
- ANXA1 (annexin A1)
- CAMTA1 (calmodulin binding transcription activator 1)
- TAF1D (TATA-box binding protein associated factor, RNA polymerase I subunit D)
- MYL12B (myosin light chain 12B)
- ENO1 (enolase 1)
- PFN1 (profilin 1)
- RPS23 (ribosomal protein S23)
- RPS3 (ribosomal protein S3)
- NUCKS1 (nuclear casein kinase and cyclin dependent kinase substrate 1)
- ZMYND8 (zinc finger MYND-type containing 8)
- RPS27A (ribosomal protein S27a)
- RPLP0 (ribosomal protein lateral stalk subunit P0)
- S100A4 (S100 calcium binding protein A4)
- RFC3 (replication factor C subunit 3)
- ERO1A (endoplasmic reticulum oxidoreductase 1 alpha)
- S100A9 (S100 calcium binding protein A9)
- RPL32 (ribosomal protein L32)
- ARL6IP1 (ARL6 interacting reticulophagy regulator 1)
- RPS21 (ribosomal protein S21)
- FTL (ferritin light chain)
- TJP1 (tight junction protein 1)
- MINDY2 (MINDY lysine 48 deubiquitinase 2)
- RPL37 (ribosomal protein L37)
- TMSB10 (thymosin beta 10)
- RPL5 (ribosomal protein L5)
- HSP90AA1 (heat shock protein 90 alpha family class A member 1)
- RPL9 (ribosomal protein L9)
- INPP4B (inositol polyphosphate-4-phosphatase type II B)
- UNC13A (unc-13 homolog A)
- HJURP (Holliday junction recognition protein)
- RPS29 (ribosomal protein S29)
- RPS11 (ribosomal protein S11)
- GNAS (GNAS complex locus)
- RPS12 (ribosomal protein S12)
- EIF4A1 (eukaryotic translation initiation factor 4A1)
- RPL28 (ribosomal protein L28)
- RPS27 (ribosomal protein S27)
- KPNB1 (karyopherin subunit beta 1)
- LCORL (ligand dependent nuclear receptor corepressor like)
- FAM162A (family with sequence similarity 162 member A)
- MTHFD1L (methylenetetrahydrofolate dehydrogenase (NADP+ dependent) 1 like)
- ENO2 (enolase 2)
- KHDRBS1 (KH RNA binding domain containing, signal transduction associated 1)
